CPC007 VCAP 6H-ncgc00185684-02-10.0
Homo sapiens, Enrichr library LINCS L1000 Chem Pert

Set type: genes differentially expressed after treatment with a drug or compound
Resource: https://clue.io/

Up-regulated or higher (79):
BCL2L14, EP400, NRG1, PPARG, DSG2, ZRSR2, NOTCH1, CDH3, CDHR1, HUNK, CCL25, JUN, REG1CP, CCL18, BNIP3, COL8A2, ABL1, TRIM13, CLCN7, RPA1, ADCY9, SNCA, NHLRC2, COL1A1, CHRDL1,
EHMT1, MARS1, GNB5, CDK2, ERG, CHRNA9, GARRE1, CLPX, PRKCI, C5, H2BC8, CIZ1, ARHGAP28, CA12, CA14, ATP6V1D, GRID2, FBXL12, CEP104, MAIP1, CLEC4A, STXBP2, ERLIN1, MVB12B, BTBD2,
RRP8, SRC, ZNF33B, CYP2W1, EI24, DCAF10, STX1A, RBM15B, ASRGL1, DDB2, CRISP1, RREB1, GPR12, CDC25B, MNAT1, NTRK2, BRD3OS, ADH5, EPOR, NAXD, C2CD5, CFAP45, CLTA, FBXO9, MSH6,
DNAH9, ALG8, CBLL1, SLC27A3

Down-regulated or lower (30):
ADAM3A, ALDOB, APBA2, ARL1, ARMH3, CCND3, CCNF, CD8B, CEACAM3, CEP85, CHD3, CLSTN1, CMA1, CNNM3, CNOT4, DSP, EED, EIF4E2, FOXG1, FZR1, IL16, LPGAT1, MAPKAPK2, NOC2L, PIN1,
PTPRK, RAI14, RNMT, RPAP1, RSRP1
